# TRIM8 (DataSet_03_388)

Organism: Homo sapiens
Source: KnockTF
Method: differential expression after knockdown or knockout of a transcription factor or cofactor; direction is not given

Most changed genes, in the source's order (500):
COL4A1, TSPAN11, APBA1, AGPS, SAMD9L, IFNB1, TRPM8, ZNF366, MFSD2B, RSAD2, LGALS9, CLVS1, GBP4, TP63, IFIT1, ST3GAL6, IFIT3, CXCL10, TMEM132E, FAM41C, KLHL14, CCL20, PPFIA2, GLI1, IFI44,
PSG4, PAX7, ZBP1, UGT1A7, CLDND2, KY, IFI44L, XAF1, TLL1, LGSN, KCNE4, IFIT2, KCNK12, DGKG, SRPX2, MYOM2, GBP1, RSPH10B, ECEL1, ALDH1L1, PRH2, NTRK1, GLP1R, CASP10, OTOF,
HAS1, ZNF804A, HLA-DPB1, FAM95B1, PXDNL, SLC26A9, BEND5, GNRHR, DNAH8, CHRM5, MUC12, OAS1, MYH16, CCDC102B, AKNAD1, CSF2RB, RBMS3, CNTN5, NPR2, RARRES2, OAS2, BMP6, RIMBP3B, CXCL11, IPCEF1,
MEFV, IL19, ANKRD53, RAET1L, GABRP, APOL6, C3, HAPLN1, ATCAY, ZDHHC22, SPATA31J1, HERC5, ADRA1B, TRIM8, TICAM2, FOXD4L3, DISP2, SAMD9, CMPK2, SLC44A5, CPA5, CD19, OASL, ISG15, IFI6,
SOCS2, GAL3ST1, NLRP3, KEL, DAB2, TLE4, CIMAP1D, FST, KCNV2, POPDC2, TMED10P1, CIDEB, NPC1L1, DSC3, GBP5, ACTC1, PM20D1, COL25A1, RPL3L, PFN4, CDH26, SFT2D3, SEMA6D, SYN1, CCR3,
CEACAM1, TRIM22, SP7, HDAC9, GDAP1L1, RIMBP3, DPEP1, RAG2, LAMA4, TAF1L, OR2A1, LTA, DDX60, ABCA4, RANBP3L, PGK2, TUBA3E, PSCA, NTRK2, A2M, IGSF22, RRN3P2, MYO1F, AGR3, MSR1,
ABI3BP, ANKRD34B, CT45A3, APOL1, DRD2, ADCY5, TXK, ENPP3, TBR1, KRT6C, SLC4A1, SLCO2A1, ARHGAP23, TTTY14, VIPR2, MPPED1, TFF2, BMP5, CLDN16, MYBPC3, CABP1, DES, CADM2, ASB18, SLIT3,
CYP4Z2P, KRT33B, MEG3, PAX6, ASB2, RASAL3, PITX3, PLAU, FBN3, ALOX15B, FAM177B, IFI27, CKMT2, TCHHL1, SFRP4, ITGA11, PTPRN2, AQP2, LCN12, PCDHB19P, TRHDE, MTMR8, BLK, BSN, MLANA,
CLEC18C, PGA4, ZCCHC18, LOX, HKDC1, DRD1, MYPN, ROPN1B, KCTD8, SPMAP2, DHX58, SLC16A7, SYT11, ADAMTS12, GAB3, HEPHL1, CFAP96, IFIT5, PSORS1C1, PRKG1, FHIT, SLC12A3, GNE, CEND1, PRTN3,
BATF2, CX3CR1, APOL3, CTRB2, STX1B, APOD, GRAP2, ADAMTS9, PKNOX2, KRTAP4-2, WNT5B, RIN2, TG, STEAP4, ETV7, MX2, COL2A1, CALCRL, TNFSF10, RFTN1, DDX60L, STMN4, KRT1, MAGEB6, SELE,
NFAM1, PVALB, CCL5, EREG, CYP2A6, PDLIM3, DPH3P1, CD38, ADD2, HSD17B2, MAP1LC3A, CYP2C18, NDP, PDGFRA, ESPNL, ADAM12, KIT, GOLGA6A, LRRC38, HSD17B13, PIWIL2, ZNF880, XIST, OR52I1, CLEC3A,
CXCL2, H19, OLFML2B, GPC6, FKBP6, ANKRD35, PTPN7, KRT71, SCN9A, FGG, ZNF404, TNF, B3GAT1, IL21R, KRT74, COL4A2, NTS, TCN2, CXCL3, AMPD3, CPNE9, IQGAP2, ANKK1, TLR6, RAB42,
TCN1, CHST1, ADM, PCDHGB6, RCAN2, TM4SF18, FGF21, AMPH, ATP10B, TP53AIP1, TRPC6, ANKFN1, MOBP, OR10K2, ACSBG2, FAM194C, SLC5A4, IL7, TMTC1, ZNF546, VTN, CNR1, FOXD4L4, NXPH1, SP100,
TSPAN16, HRH4, MYCBPAP, TBX4, PDE3A, DUOX1, PROM1, HERC6, GJB6, WNT3A, DAPL1, DLK2, MAG, ABCG4, ELFN1, CYP4X1, ISM2, EGR3, ZNF556, C19orf18, AREG, PIWIL4, MGAM, PAG1, CD68,
RNF128, DIRC3, KCNQ5, CDH7, IMPG2, ABCB1, MXRA5, SLC6A4, LCT, MYOT, OR7C1, HHLA1, TRPC3, GLIPR1, SCN1A, SPAG16, TMEM108, SORBS2, NRG1, ESYT3, SAMD14, HTRA4, RGS7BP, FPR3, MYBPC1,
PCDHGA8, DYNLRB2, OAS3, TNS3, SHISA2, APOC1, HEY2, KRT4, SLC25A48, HAR1A, CLSTN2, GNAT1, MRGPRF, GNG12, LRRIQ4, TLR3, NPR1, CD14, PSG9, KRTAP9-3, CDRT15, SCUBE1, QRFP, MYOZ3, MEGF10,
TIMP3, VSTM2L, NLRC5, KCNH1, ANKRD1, RPS7P5, KLHL4, C20orf203, TECTA, NR2E3, USH1C, NAALADL1, AZGP1P1, PLEKHA4, GIMAP2, LRP2, SPATA9, ATF3, PRR9, HSD17B3, CDH12, CD160, FRMPD2, SERHL2, RUNX3,
CASS4, CASQ2, SEC16B, CILP, AXL, NLGN1, SPATA31G1, ZG16, DSG4, EFHC2, COL4A6, ARSH, PIRT, HAR1B, PGM5, FLT1, CLIP4, RTP4, SPTBN5, KRT6B, LAPTM5, MMP28, CPXM1, HHLA2, TINAGL1,
CELF3, PATL2, MAPK4, DDC, PDE6G, ADHFE1, ST8SIA1, ATP8A2, SERF1A, SERPINC1, SLC22A14, WFIKKN2, ASCL4, SLC6A17, PCDHGA3, RNF144B, SPTLC3, DCST1, HMGCS2, LAMC2, KCNJ8, IGSF11, ANKRD30A, ZNF559, HMOX1,
FAM110B, ANTXR2, ANGPTL4, IL1R1, CHST5, DOCK10, AFAP1L2, IL1RAPL2, PRICKLE1, CPLX2, CCR4, C6orf58, ADARB2, ASTL, KRT86, ZNF441, HEATR4, TCP11L2, SERPING1, MACC1, KRTAP4-3, PSD2, RUNDC3A, HHIPL1, DDX11L9
